SND1
Homo sapiens, CM4AI KOLF21J CRISPRi Gene Perturbation Atlas, Harmonizome

Up-regulated genes (232):
ABCG5, ACY3, ADM2, AGXT, AGXT2, AMPD1, ANXA10, APOBEC3A, APOO, ARHGEF15, ASDURF, ASGR2, ATP1A4, ATXN7, BOK, BRDT, C13orf46, C3orf22, C5orf46, CALHM5, CASC3, CASP5, CASQ1, CBFA2T2, CBY2,
CCDC149, CCDC187, CCDC9B, CCN4, CD160, CD27, CDH19, CDH6, CDKN1B, CFAP126, CFAP157, CHRM1, CHST5, CIB2, CIST1, CLEC5A, CMKLR1, CNOT2, COG3, COQ5, CPNE2, CREB3L3, CRYBB3, CRYGA, CSNK2A3,
CST11, CTNNA2, CTXND1, CXCL13, CYP4B1, DCDC2B, DDB2, DIPK2B, DNAJC17, DNASE2B, DPRX, DUSP9, EBI3, EDN2, EIF2B5, EMCN, ENTPD3, EPCIP, FBXL18, FCER1A, FCN1, FFAR4, FGF7, FGF9, FGFR4,
FOXR1, FOXS1, FPR2, FRMD1, GABARAP, GBP4, GJA3, GJD2, GLP2R, GOLGA6A, GOLGA8N, GPR149, GPR83, H3C13, HAL, HAS1, HIGD2B, IER3IP1, IGIP, IL12RB1, IL17REL, IL18R1, IL4, IMP3, IP6K3,
ISL1, ISL2, ISLR2, JAML, KCNA6, KCNJ4, KCNT1, KIAA1191, KL, KLF1, KLK11, KMT2C, KNG1, LCA5L, LDOC1, LGALS14, LGALS3BP, LGI1, LIPJ, LRRC43, LRRC72, LRTM3, LSM5, MARK2, MAS1,
MEI1, METTL2A, MIP, MUC6, NACA2, NCR3, NFAM1, NLRP3, NPR3, NR1I3, NUTM2F, NXPE2, ODF1, OR2AT4, OR2D3, OR52A5, OR5P3, OR8D4, PASD1, PAX8, PBK, PCDHA8, PCDHB7, PCDHGB4, PDK4,
PDZD9, PGBDF, PGR, PKP1, PLCXD3, PLS1, PNLIPRP1, POTEE, PRODH2, PROX2, PTGR3, PTPRG, RAMP1, RANBP3L, RBP4, RCCD1, RDM1, RERGL, RHCG, ROGDI, RPL13, RSPO4, RTBDN, RYK, SACM1L,
SAPCD1, SCN3A, SCRG1, SCRT1, SERPINA10, SHC4, SIM2, SIX6, SLC22A6, SLC35A4, SLC35E4, SLC35F2, SLC36A2, SLC38A8, SLC6A12, SMNDC1, SNPH, SOS2, SPDYC, SPDYE2B, SPINK14, SPMAP2L, SPMIP10, STRC, SULT1E1,
TACR2, TAS2R5, TBC1D25, TBC1D3L, TCP11, TEX101, TGM4, TGM5, TM4SF1, TMCO5A, TMEM212, TMIGD1, TNFSF10, TRANK1, TREX2, TRIM31, TRIM67, TSGA10IP, TSN, TTC36, TUBA4B, UGT1A8, VCF1, VNN2, VWC2L,
WNT16, WNT2, WWC1, XCL2, ZNF713, ZNF717, ZNF837
